Organism: Mus musculus
Source: Enrichr library RNAseq Automatic GEO Signatures Mouse
Set type: genes differentially expressed between conditions of a GEO RNA-seq study

Up-regulated or higher (250):
1700048O20Rik, 2610008E11Rik, 3830403N18Rik, 4833420G17Rik, 9330159F19Rik, A930017M01Rik, Abat, Abracl, Adarb1, Ago4, Aldh4a1, Aldh6a1, Apbb1, Appl2, Asap3, Atg14, Atg9a, Atosa, Atp13a2, Aurkaip1, Bbs9, BC023829, Bdh1, Brsk2, Calcoco1,
Casp9, Ccdc136, Ccdc186, Ccdc91, Ccng2, Ccnl2, Cd24a, Cfap74, Cirsr, Clip3, Cnppd1, Coq10a, Coro2b, Cpm, Cptp, Crppa, Ctns, Ctsc, D430019H16Rik, Dcaf11, Dctn2, Ddi2, Ddit4, Ddr2, Dedd2,
Dhdds, Dhx40, Dip2a, Dmxl2, Dnai2, Dnajc12, Dnajc16, Dnajc28, Dpysl4, Egfem1, Eloa, Eml2, Enho, Eola1, Eps15, F8, Fam219a, Fam241a, Fam32a, Fam50a, Fbxo42, Fbxo44, Fbxo7, Fig4, Fmo1,
Frrs1l, Fundc2, Gabarap, Gabbr1, Gdi1, Gm10156, Gm10709, Gm13841, Gm15091, Gm15107, Gm15128, Gm16867, Gm20541, Gm21742, Gm8210, Gng7, Gnpda2, Gpr155, Gria3, Gstk1, Gstm5, Hbp1, Heca, Helb, Helt,
Hid1, Hmgcl, Hoxa7, Hspa12a, Ift70a1, Igf2bp2, Ints6l, Irx1, Isl2, Kcnmb4, Kctd12b, Kdm5b, Khnyn, Klc4, Klhl17, Kmt5b, Lage3, Lingo2, Lnx1, Lrba, Maged2, Mapre2, Mecp2, Megf11, Mib2,
Mindy1, Mospd1, Mtcl3, Mterf2, Mtfr1l, Mtmr1, Mtor, Mul1, Mxi1, Nap1l2, Neurog2, Nid1, Nkain2, Nnat, Ntsr2, Ocrl, Os9, Pak3, Pcdha11, Pcdha9, Pcdhgb2, Pdcd4, Pgap3, Pgd, Pgpep1,
Phyhipl, Pink1, Pip5k1b, Pithd1, Pkd2l1, Pak1, Pnrc2, Porcn, Ppp2r2b, Pramel12, Prdm2, Prkx, Prrx1, Prune1, Pygb, Rab11fip2, Rab39a, Rab39b, Rab5b, Renbp, Ric8b, Rimbp2, Rit1, Rnasel, Rnf167,
Rnf217, Rnf41, Rorc, Rsrp1, Rtl6, Rtl8a, Rtl8b, Rtl8c, Rundc3b, Saysd1, Sema6c, Serpini1, Sfrp5, Sgip1, Sh3yl1, Shc4, Shd, Shoc2, Shprh, Slc12a6, Slc17a5, Slc25a14, Slc2a10, Slc35e2, Slc39a3,
Slc66a1, Slc9a6, Smarcc2, Smim10l2a, Sox9, Sp9, Specc1l, Spin2c, Spmip7, Spock2, Ssu72, Syf2, TAZ, Tcp11l2, Tmem141, Tmem178b, Tmem19, Tmem35a, Tmem50a, Tram1l1, Tro, Tshz2, Ttc5, Txndc16, Txnip,
Uba1y, Ube2d1, Ube2h, Use1, Usp11, Usp48, Vma21, Vps26a, Washc4, Wdr45, Xlr3c, Ypel1, Ypel3, Zdhhc17, Zdhhc9, Zfand2b, Zfhx4, Zfp128, Zfp275, Zfp46, Zfp799, Zfp811, Zfp870, Zfp933, Zfyve1

Down-regulated or lower (250):
1700064H15Rik, 2610524H06Rik, Aaas, Abcb9, Abhd11, Acads, Adamts14, Adcy3, Adgrv1, Agfg2, Aimp2, Akr1e1, Alg1, Alg8, Angpt1, Ank3, Anxa1, Ap1s1, Apeh, Aprt, Aspa, Atf1, Atf4, Atf5, Batf3,
Bcl11a, Bcor, Brca2, Cables1, Cacna1g, Cacna2d2, Cacng8, Camk1, Camkk2, Cap2, Cask, Cavin3, Cbr3, Ccdc138, Ccne2, Cd151, Cd82, Cdc42ep1, Cela1, Chl1, Chst14, Chst2, Cnpy4, Col11a1, Cpxm1,
Crtap, Cspg4, Ctsz, Cyp7b1, D2hgdh, Dab2, Ddx39a, Dnaja3, Dnajc15, Dpyd, Dtx1, Ebf2, Efhd1, Eif4ebp1, Ephb6, Ergic1, Erlin1, Evc2, Fam20c, Fam72a, Fbln1, Fkbp11, Flot2, Gabra2, Gabra4,
Gemin6, Get4, Gle1, Gm14419, Gng2, Golph3, Gpd1, Gprasp2, Greb1, Grm4, Gsc, Gtf2ird1, Gtf3a, Gulp1, Gypc, Hat1, Haus3, Hebp1, Hemk2, Hmx2, Hoxa13, Hps6, Ier5, Ifit2, Ifrd1,
Igfbp3, Igfbp4, Il13ra1, Il15, Il3ra, Irx5, Itga4, Itga7, Jade1, Jph1, Jph4, Jun, Kazn, Kcng1, Kdelr2, Kif1a, Kmt5a, Lancl3, Layn, Lgi2, Lpar2, Lpin3, Ly6e, Map1a, Map3k7cl,
Mapk15, Mapkapk3, Mbnl1, Med30, Mical1, Miga1, Mre11a, Mrpl38, Mtap, Mtbp, Mtrfr, Mybl1, Myh14, Myo1c, Naa60, Nkx2-2, Nlrp5-ps, Nmral1, Nol3, Nomo1, Nop58, Nt5dc2, Nudcd1, Nxt1, Nynrin,
Oaf, Odc1, Opn5, Or52z13, Pacsin2, Pcdhgb4, Pde3a, Phf19, Piezo2, Pla2g4a, Pmaip1, Pole4, Rpa2, Pomc, Ppp2r2c, Prdm8, Prelid3b, Prkab1, Prorsd1, Prx, Ptp4a3, Rab38, Raet1d, Ramp1, Rarb,
Rbbp7, Rfc2, Rfc3, Rflna, Rhbdd1, S100a13, Scarf2, Scml2, Sdc1, Sdk2, Sema7a, Serhl, Serpina3n, Serpinh1, Shank3, Sipa1, Slbp, Slc1a5, Slc25a20, Slc2a4, Slc33a2, Slc35g1, Slc37a2, Slc38a2, Slc7a1,
Slfn9, Slx4, Smim20, Socs3, St8sia1, Sting1, Stk26, Stt3a, Stx1a, Sucnr1, Sult4a1, Tbc1d31, Tbx15, Tcaf2, Tcea3, Tfrc, Tgfb1i1, Tgm2, Timm17a, Tipin, Tlx1, Tmed2, Tmem109, Tmem132e, Tmem248,
Tmem97, Tnfrsf1a, Trf, Trio, Trip6, Tspo, Ttc38, Ttc9, Uckl1, Umps, Ung, Wdfy1, Wsb2, Xlr3b, Xlr4a, Xrcc2, Xrcc6, Zbtb7c, Zc3hav1, Zfp286, Zfp385a, Zfp597, Zfp747l1, Zfp764, Zyx

Set: Comparative Parp3 Progenitor Npsc GSE138807 1
Study: GSE138807
